Experiment: MYBL1 KO MOUSE GSE28025 CREEDSID GENE 376 UP
Species: Mus musculus (genes given as human orthologs)
Database: ChEA3 benchmark signatures
Content: genes that go up after a single transcription factor is knocked out, knocked down or overexpressed (GEO study)

Genes (178):
ACAT2, ACTG1, AKAP12, ALAD, ALDH6A1, ALDH9A1, AMHR2, ATP10D, ATP5MK, ATP5PB, ATP6AP1, ATP6AP2, ATP6V0C, BEX1, BEX4, BRCA2, CCDC90B, CCN2, CCNB3, CCNG1, CLK1, COL18A1, COL1A1, COL1A2, COL3A1,
COL6A1, COL6A2, COL6A3, COXFA4, CPE, CRELD2, CRISP1, CST3, CTNNA1, CYB5A, CYB5R1, DDX3X, DEK, DMXL2, DUSP6, DYNC1H1, EEF1B2, EGR1, EMC7, EPCAM, ERP44, ETFA, EVI5, FAT1, FKBP3,
FLNB, FMR1NB, FNBP1L, FTH1, GLO1, GPBP1, GPRASP3, GRN, GSTA4, GSTP1, HEXA, HMGN1, HPRT1, HSP90AB1, HSPA5, HSPE1, INSL3, IREB2, ISCU, ISLR, KLHL12, KMT2C, LAMP2, MAGEA5P, MAGEA8,
MAGEB16, MALAT1, MAN2A1, MED12, MGP, MT1A, MT2A, MYCBP2, MYL9, NDUFA1, NDUFB11, NSFL1C, NUP93, NXF3, OAT, OAZ1, PBDC1, PCOLCE, PDCD5, PFN1, PGRMC1, PIGP, PLBD1, POLR2K, POLR2L,
PPP2R1A, PRDX1, PRIM1, PRSS50, PSMD14, PTGR1, PTMA, PTPRVP, RAB5A, RBBP7, ROCK1, RPL14, RPL21, RPL22L1, RPL23A, RPL27, RPL27A, RPL28, RPL32, RPL34, RPL35, RPL36A, RPL38, RPL7, RPL7A,
RPL9, RPS10, RPS15A, RPS18, RPS19, RPS20, RPS21, RPS23, RPS24, RPS25, RPS28, RPS29, RPS7, SCML2, SELENOK, SELENOP, SFR1, SIRT7, SLC18B1, SLC25A3, SLC52A3, SMDT1, SNHG6, SNX2, SPARC,
SPARCL1, SPINK8, SRRM2, STRN3, SULF2, TAB3, TAF13, TAF7L, TCEAL9, TEX15, TIPIN, TJP1, TKTL1, TMEM131, TMEM147, TMEM184A, TMEM87A, TMSB4X, TRAPPC8, TRRAP, TUBA1B, UBC, UBE2A, VBP1, VNN1,
WFDC1, WIPF3, WNK1
